# zuclopenthixol

Organism: Homo sapiens
Source: DSigDB
Evidence: expression signature from Connectivity Map microarrays

Up in MCF7 cells (17):
- BHLHE40 (basic helix-loop-helix family member e40)
- BMERB1 (bMERB domain containing 1)
- CEMIP (cell migration inducing hyaluronidase 1)
- CGA (glycoprotein hormones, alpha polypeptide)
- DDIT4 (DNA damage inducible transcript 4)
- GDF15 (growth differentiation factor 15)
- HMGCS1 (3-hydroxy-3-methylglutaryl-CoA synthase 1)
- IFIT1 (interferon induced protein with tetratricopeptide repeats 1)
- INSIG1 (insulin induced gene 1)
- ISG20 (interferon stimulated exonuclease gene 20)
- LDLR (low density lipoprotein receptor)
- NEU1 (neuraminidase 1)
- PHLDA1 (pleckstrin homology like domain family A member 1)
- SLC7A11 (solute carrier family 7 member 11)
- SQLE (squalene epoxidase)
- TRIM2 (tripartite motif containing 2)
- WIPI1 (WD repeat domain, phosphoinositide interacting 1)

Down in PC3 cells (260):
AAMDC, ABCC10, ABCC5, ABI1, ACOX3, AGFG2, AHI1, ALDH5A1, ALMS1, AMACR, AMFR, ANGEL2, ANOS1, API5, ARMC8, ARSJ, ASAP1-IT1, ATAD2B, ATG5, ATXN3, BEX1, BICD2, BLVRA, C10orf88, C1QTNF3,
C1QTNF3-AMACR, CAMSAP1, CARD10, CARD8, CASP8AP2, CCNE2, CCP110, CDC14B, CDC42EP2, CELF1, CEP350, CEP43, CEP68, CEP76, CEP83, CHTOP, CINP, COG5, COL7A1, CXADR, CYP1B1, DBT, DCAF11, DCTN5, DHRS2,
DHX29, DIDO1, DIP2C, DNA2, DNAJA3, DND1, DRC9, DZIP3, EDRF1, EEA1, EEF1AKMT3, EEF1D, EEF1E1, EFEMP1, EFNB3, EIF5B, ELOVL6, EML4, ENGASE, ENO1, EOGT, EPS15L1, ERAP1, ERCC8, ERI2,
ERLIN2, ERMP1, ETNK1, EXOSC2, FANCF, FGF13, FGFR2, FNIP1, FOXC1, FPGT, FUT4, FZD3, FZD5, GABBR2, GEMIN2, GGA2, GGPS1, GJA9-MYCBP, GPR107, GPR176, GPRASP1, GRSF1, GSAP, H3C10, HAUS3,
HAUS5, HDAC4, HDGFL3, HOXA1, HS2ST1, HYMAI, IK, IL33R, INTS7, IPPK, ITPR2, KIAA0485, KIF5B, KPNA1, LETM1, LIMK2, LIN7C, LOC100996724, LOC100996761, LPCAT3, LRBA, LRP12, LSM5, MAGEA3, MALT1,
MARCHF3, MAT2A, MBD5, MCM10, MCM9, MDH2, MED6, MEF2A, MEIS2, MEX3D, MID1, MLLT10, MPPE1, MRPS12, MRPS18A, MRS2, MSRB2, MTCL2, MTMR9, MYCBP, MZF1, NACA, NASP, NCBP3, NCKAP1,
NCOR1, NIPBL, NMT2, NUBPL, NUCKS1, NUDT4, NUFIP1, NUP98, OBI1, OSBPL11, PALB2, PCIF1, PDCL, PDE1C, PDE4DIP, PER2, PGK1, PHC1, PHF2, PIAS4, PICALM, PKNOX1, POLQ, POLR1HASP, PPP3R1,
PRR5, PRUNE1, PSAT1, PSMD11, PTER, PTGER4, QKI, RAB2A, RABGAP1, RABGGTB, RANBP2, RAPGEF6, RC3H2, REV3L, RIPPLY3, RNASEH2B, RPAIN, RPL31, RSL1D1, S100PBP, SART3, SATB2, SAXO6, SCAMP1, SEPTIN6,
SETD4, SF1, SHROOM2, SIDT2, SLC25A14, SLC25A17, SLC29A1, SLC30A1, SLC35D1, SMAD2, SMC2, SNIP1, SNORD45A, SNORD45B, SNORD45C, SNX24, SP110, SP140L, SPAST, SPEN, SPRING1, SRBD1, SRD5A1, SSX2IP, TAF9B,
TCF3, TFAM, TGOLN2, TMCO6, TOGARAM1, TRAF6, TRMO, TSFM, TTC17, TUT7, TWF1, UBE2I, USP46, VCAN, VDAC3, VPS13A, WDHD1, WDR76, WIPF2, WT1, XK, YTHDC2, YY1, ZBTB24, ZNF134,
ZNF137P, ZNF200, ZNF226, ZNF236, ZNF264, ZNF432, ZNF45, ZNF696, ZNF804A, ZSWIM8-AS1

Up in PC3 cells (301):
ABCC6 ABO ADAM3A ADAMTS2 ADAMTS8 ADCY8 ADRA1D AFDN AFF1 AFF3 ALDOB ANK2 ANKRD40CL APOB APOC2 APOC4 APOC4-APOC2 APOH ARHGDIA ASAH1 ATP11A ATXN3L AZGP1 B4GALT1 BAALC
BCL2L1 BMP8A BPY2 BRDT BRINP1 BTF3P11 BTN3A3 CACNB4 CALM1 CALM2 CALM3 CALR CAPN3 CASP1 CASS4 CAVIN3 CCDC198 CCKAR CCL5 CD1D CD300A CD6 CD8A CDH6 CEACAM7
CFTR CHI3L1 CHI3L2 CLEC10A CNOT3 COL4A3 COMP CPN2 CR1 CXCR2 CYP4F2 CYP4F3 DAPK1 DCAKD DDIT3 DLGAP1 DLX4 DMP1 DNAJB12 DSPP EBF2 EDA EMX1 EPHA3 ERG28
ERVK3-2 EVI5 FAM149A FCAR FCGR2B FEZF2 FGF8 FGFR2 FKBP8 FLJ21369 FLT3LG FRMD4B FYB1 GABBR2 GABRA3 GAD2 GDF10 GNRH1 GPR37L1 GRAP2 GRM8 GTPBP1 GUCA2A HCK HERPUD1
HMGA1 HMGB1P17 HMGB3P19 HOXB3 HOXB8 HPD HPR IL1RN IL2 IL3 IL5 IMPG1 INSIG1 ITGAL JCHAIN JUND JUP KANSL1L KCNB2 KCND3 KCNQ1OT1 KLF1 KMT2D KRT14 KRT17
KRT8P17 KYNU LCE2B LDLR LEP LILRB2 LILRB4 LILRB5 LIN7A LOC100294145 LOC100505498 LOC100996724 LOC100996761 LOC101060181 LOC202181 LOC57399 LOC653513 LPAL2 LY9 LYVE1 MAB21L2 MAGI2 MAP1A MAPRE3 MASP1
MDM2 MERTK MIR622 MLLT10P1 MMP16 MRE11 MTMR3 MTSS2 MUC5AC MUC5B MUSK MYH4 MYH6 MYH7 MYL7 NCR1 NEUROG1 NHERF2 NHLH2 NLGN1 NME8 NRAP NRG1 NRP2 NTN1
ORM1 ORM2 PADI4 PAX8 PBOV1 PBRM1 PBX2 PCP4 PDE4DIP PDE6C PDE7B PDIA2 PDX1 PHF2 PHF7 PHLDA1 PKD2L2 PLA2G5 POLH POU3F3 PPDPF PRB1 PRB4 PRDM2 PSD4
PSMD5 PTEN PTGER3 PTMS PTPRB PVALB RAB11B RAB27B RABEP1 RARB RASA3 RBBP4P4 RBPMS RGS6 RNASE1 SAGE1 SEMA6A SERINC2 SEZ6L SH2D1A SIGLEC8 SIRPG SIX3 SLC11A1 SLC35E3
SLC4A7 SLC6A1 SLC9A3 SMARCE1P2 SMR3B SOX14 SOX5P1 SP100 SPAG8 SPANXB1 SPATA1 SPATA31A1 SPATA31A3 SPATA31A5 SPATA31A6 SPATA31A7 SPATA31C2 SPRR2B SSX1 ST8SIA3 SULT1C2 SYT5 TACR1 TACR3 TEDAR
TEF TEX13A TF TFAP2A TFAP2B TFPI TIGD6 TIMM17A TJP3 TLE4 TLN1 TLX2 TMPRSS4 TNFRSF11B TNK2 TNP1 TNP2 TRBV5-2 TRDV3 TRO TRPC7 TSPY1 TSPY10 TSPY3 TSPY4
TSPY8 TSSK1B TSSK2 TTC39A TTLL1 UBE2D1 UTP14A VDAC1 VSNL1 WASL WIZ XYLB YME1L1 YWHAE ZBTB16 ZBTB7A ZC3H7B ZNF407 ZNF415 ZNF44 ZNF440 ZNF460 ZNF749 ZNF81 ZPR1P1
ZYX
